Set: GSK3A KD HUMAN GSE35200 SAMPLE 2706
Species: Homo sapiens
Database: KEA3, kinase perturbations GEO library
Content: genes that change after a single kinase is perturbed (GEO study)

Genes (342):
ACAT1, ACTB, ACTG1, ACTR3, ADSL, ALDOA, ALOX5AP, ANP32B, ANXA1, APEX1, APIP, ARHGDIB, ARPC2, ATF4, ATOX1, ATP1B3, ATP5F1A, ATP5MC3, ATP5ME, ATP5MF, ATP5PB, ATP5PD, ATP5PF, ATP6V0B, AUP1,
B2M, B4GALT5, BASP1, BOLA2, BZW1P2, C3AR1, CALM2, CANX, CAT, CCL2, CCNA2, CCNI, CCT4, CCT7, CDC20, CDC45, CDK1, CDKN3, CENPU, CFL1, CIAO2B, CKS1B, CKS2, CNOT7, COCH,
CORO1A, COX17, COX6A1, COX7B, COX8A, COXFA4, CREG1, CSE1L, CST7, CYBB, CYCS, DCTPP1, DDX1, DDX39A, DEFA3, DEK, DHX15, DNAJC12, DNAJC2, DRG1, DTL, DUT, EBNA1BP2, EIF1AXP1, EIF3B,
EIF3CL, EIF3I, EIF4A3, EIF4EBP1, EIF4G2, ENO1, ENOPH1, ERGIC2, ERH, FABP5P2, FAU, FBL, FDFT1, FEN1, FTL, GAL, GAPDH, GBE1, GCSH, GGCT, GINS1, GLRX5, GMNN, GNG5, GRPEL1,
GSPT1, GSTP1, GYPC, H2AZ1, H3-3B, H4C3, HAT1, HDGF, HLA-B, HMGB1, HMGB2, HMGN1, HMGN2, HNRNPA2B1, HNRNPAB, HNRNPD, HNRNPR, HPRT1, HSD17B11, HSD17B12, HSP90AA1, HSPA8, HSPD1, HSPE1, IMPA2,
INTS13, IRAK1, KARS1, KPNA2, LBR, LDHA, LOC643287, LOC653972, LOC728900, LOC730107, LPL, LRRC59, LSM3, LSM6, LYZ, MAD2L1, MCM2, MCM3, MCM6, MCM7, MDH1, ME2, METTL9, MIF, MNDA,
MPHOSPH6, MPO, MRPL3, MRPS34, MS4A3, MSRB1, MT2A, MTHFD2, MYC, MYL12B, MZT2B, NAA15, NAA50, NARS1, NASP, NCF4, NCOA4, NDUFA6, NDUFAB1, NDUFB3, NDUFB4, NDUFC1, NDUFC2, NDUFS5, NDUFV2,
NHP2, NME1, NME1-NME2, NOL7, NPM1, NUCB2, NUCLEOLIN, NUTF2, NXT2, ODC1, P4HB, PAICS, PARK7, PCLAF, PCNA, PDCD6IP, PDHA1, PGK1, PHB2, PLAC8, PLEKHB2, POLE3, PPA1, PPIA, PPIH,
PPP1CA, PPP1R14B, PRDX4, PRG2, PRMT1, PRTN3, PSMA1, PSMA2, PSMA3, PSMA5, PSMA6, PSMA7, PSMB2, PSMB3, PSMB7, PSMC1, PSMC3, PSMD14, PSMD6, PSMG1, PSMG2, PSTPIP2, PTGES3, PTMA, PTP4A2,
PTTG1, RAB32, RAB5IF, RACGAP1, RAD23B, RALBP1, RAP1A, RBBP7, RBPJ, REXO2, RFC4, RHOA, RNF138, RPA3, RPL17, RPL23A, RPL36AL, RPL9, RPN1, RPN2, RPS26P25, RPS3A, RRM1, RRM2, RTN3,
RTN4, RUVBL2, S100A8, S100A9, SEC13, SEC61G, SEH1L, SERPINB2, SETP4, SLBP, SLC25A5, SLC43A3, SLC49A3, SMS, SNRNP25, SNRPB, SNRPD1, SNRPD2, SNRPD3, SNRPE, SNRPF, SNRPG, SOD1, SPCS2, SRGN,
SRM, SRP9, SRSF2, SRSF3, SSBP1, SSRP1, STK26, STRAP, SUMO2, SUMO2P3, SUPT16H, SUZ12, TAF15, TAGLN2, TALDO1, TARP, TENT5A, TESC, TFRC, TIMM13, TKT, TMA7, TMBIM6, TMEM123, TMEM258,
TMEM97, TMSB4X, TOP2A, TOPBP1, TPI1, TPX2, TRMT112, TRMT5, TUBA1B, TUBA1C, TUBB, TUBB4B, TXN, TXNDC5, TXNL1, TXNL4A, TYMS, U2AF1, UBC, UBE2C, UBE2D3, UBE2E1, UBE2M, UBE2S, UFD1,
UNG, UQCR10, UQCRC1, UQCRH, USP1, USP14, VAMP8, VAPA, VAT1, VBP1, VRK1, XAGE3, YBX1, YWHAB, YWHAH, YWHAQ, ZWINT
